Dbi KO mouse GSE24451 sample 3004
Mus musculus, Enrichr library Gene Perturbations from GEO

Study: GSE24451
Set type: genes differentially expressed after knockdown, knockout, mutation or overexpression of the named gene
Resource: http://www.ncbi.nlm.nih.gov/geo/

Up-regulated or higher (306):
D7Ertd128e, Ccnb1ip1, Vmn2r97, Cdcp3, Fscn2, 6330405D24Rik, Ift88os, D030020J04Rik, Klrb1a, C030034E14Rik, Morc1, Drd3, 4930533B18Rik, 4930405H06Rik, Rps16, A030001D20Rik, Defb10, 3300002P13Rik, 6030498E09Rik, Gata5, Zfp64, 6430553K19Rik, B3gnt4, Abra, C79256,
Nap1l5, Orm1, 4930572J10Rik, Drc2, Pcdhb2, Slc9b2, 2210008F06Rik, 9830004L10Rik, GM20269, Slc10a4-ps, Gm6600, LOC100504965, Dnai3, Krt28, Otor, Myt1, AW125324, 4933428L01Rik, Kctd16, Hoxc13, 4933408N05Rik, Fbxw21, Cypt12, Tcf23, Gm13112,
GM20004, Tdrd9, Pam, Zfp61, Gm15848, Prkag3, Serpine1, 2700089I24Rik, Macc1, Nlgn3, AU022697, Defa4, Six1, Gm4787, Mup10, C79491, Gm14133, 9030625G05Rik, Bcl2a1a, Gm11346, Prss30, C030044O21Rik, Acsbg1, Rxfp1, Hrnr,
C130073F10Rik, Sstr1, Pde6a, Tfap2e, 2810471M01Rik, Clca4c-ps, D10Ertd761e, 1700006F04Rik, 4932442E05Rik, 4930428O21Rik, 4930453L07Rik, Cytl1, 1700022F17Rik, 4930402K13Rik, Myh8, 4933440K10Rik, Dmrtc2, Gm2682, Tas2r105, Plag1, Sult1e1, Usmg2, Gsta1, 4833428M15Rik, A330033J07Rik,
Hsd17b14, 4933430N04Rik, Paqr6, Gm9744, Armh4, 1700099I09Rik, B3gnt6, 4930556A20Rik, Ncr1, 4930549O18Rik, Cckbr, Magec2, Slc10a2, Kcnab3, Krtap9-20, Elf5, 4933421D24Rik, Gm10266, Ren1, E230006M18Rik, C78568, Gm15867, 4933416I08Rik, C87312, Siglecl2,
1700010D01Rik, Gsc, Cntnap4, 2310047N11Rik, Gm19277, 4930518F22Rik, AU045094, Tex55, Nlrp4g, 1700104B16Rik, Abcb1b, Ankrd37, Npas4, 1110014L15Rik, Lhfpl4, AI481207, Cldn34d, Sh2d1a, Trpc6, Pramel25, 1700066J03Rik, B430319H21Rik, D16Ertd780e, Sox2, C79601,
GM19310, Klrc2, Coxfa4l3, Efcab12, Dgki, Tprg1, Cntn5, Il31, Dnah7b, 4930445B16Rik, Avpr1b, BC040756, 1700006A11Rik, Cdkl1, Nipsnap3a, D10Bwg1070e, Acot1, A330094K24Rik, Cst12, 1700102J08Rik, Dcpp1, 3110009E18Rik, Lhx8, Orm3, Ighg2b,
Otx2os1, 4931403M11Rik, Speer1h, Ttc29, Cnpy1, Acot3, Cerkl, 2610020P09Rik, Ppp3r2, 4930435M08Rik, Mmp3, 4930447F04Rik, Cbln1os, Medag, Cxcl3, 1700109K24Rik, Cxcr2, C78024, Slitrk3, D6Mit97, Defb5, Lypd2, Glra3, 2810049E08Rik, 2010003K10Rik,
D330050G23Rik, C87977, BB144871, Naip1, 4930447N08Rik, Exosc6, C80154, Aicda, 2310024H09Rik, Zfp819, Cd209b, 4933406J10Rik, Tmco5b, 2900005I04Rik, Ripply2, C920009B18Rik, Prr32, Ceacam14, Gucy1a2, Zfp455, Sprr2h, 1700054K19Rik, Prl7a2, AA516738, Grik1,
AA672641, D1Ertd83e, Psg18, Ctcflos, Scrt1, 4930435F18Rik, 4930579P08Rik, D830036C21Rik, Olfm2, Smc2os, 4933421I07Rik, Pcdhb3, 9530036O11Rik, Serpinb9d, Nudt11, BC065403, 1700109H08Rik, Ctse, Capsl, Lcn2, Lhcgr, Atoh7, D18Ertd289e, Scgb3a2, Col11a1,
Serpinb3a, H1f4, 4930544G11Rik, Gpr34, 4931429P17Rik, Gzmg, C86345, AI836737, AU022537, AU022804, 4921508D12Rik, Cfap70, Arhgef38, Igk-V1, 4930488L21Rik, C77815, Tppp3, Nnmt, Sh2d4b, Spock3, Msantd1, Gm1971, Dhrs7c, Mog, Hoxd1,
Oosp1, A930037O16Rik, Mab21l3, LOC100503301, Six6, Iqcf1, Ube2d2b, Rhox13, Odf1, Pcdhb4, Idi2, Vsig8, Spata33, Frrs1l, Mboat4, Nr0b1, 4930568A13Rik, Cfap299, Tyw2, C030013E06Rik, Dnajb7, Mt4, Gpc5, Duoxa1, Tpt1,
Mmp12, Ltbp3, Trim67, 4933427E13Rik, AA517562, Slc28a2

Down-regulated or lower (294):
Ska1, 2810405F15Rik, Lss, D130012P04Rik, Ppfia3, Rfpl4, LOC101056011, 2310026L22Rik, Myh3, C630050I24Rik, Tnfrsf25, Odad4, 4933431G14Rik, Col4a3, Aacs, Cdx4, 4933402J07Rik, Speer4a2, Birc5, Ebf2, Ccnb2, GM17776, Dusp15, Vmn1r50, Rspo4,
3830422I06Rik, Mvd, Mvk, GM19746, Cckar, Gria1, Sema3g, Col10a1, Nfe2, Tulp2, Myh6, D17H6S56E-5, Teddm3, Tnr, Ccna2, Sorcs2, 4930408K08Rik, Pmvk, Kcnh7, Sdr16c6, Dhcr7, Nlrp14, Zwilch, D17Ertd763e, Ndc80,
Cenpe, Hsd17b7, Krtap15-1, D1Ertd507e, Rdh11, Pi15, Sgo1, Samt2b, Rbmy, Shcbp1, Prps1l1, GM10047, 6330419E04Rik, Ccdc25, B430105A11Rik, Kntc1, Dbpht2, 4932414N04Rik, 4930429F11Rik, Hoxd9, Prp2, Ndnf, Oip5, Tcstv3, 5830487J09Rik,
Agrp, Mageb5b, Serpinb6c, H2ac23, Nefm, Wfdc12, Sertad4b, 3110080O07Rik, Pcsk9, Vmn1r47, Aurkb, Serpinb1b, 1700012B07Rik, A930008B05Rik, AI851613, Gpr152, Gxylt2, Pabpn1l, Kif23, Tm4sf5, Fbxo2, 4933431J24Rik, 4930442G15Rik, Erg28, Fdps,
Cabp1, H2bc23, B230209E15Rik, Fasn, A930002H02Rik, 1110046J04Rik, 5730510P18Rik, AA517545, Chst9, C78344, Ccnb1, Igk, Lipf, Vmn2r-ps129, Mro, Dnai1, Cbln4, Hsd3b1, LOC552911, Tmprss13, Esco2, 4930568G15Rik, Prss35, Slc7a12, Rrm2,
Wif1, Adam26a, Sox2ot, Nsdhl, Six3os1, Cdk1, Or4e5, Mki67, 4930554G24Rik, C030005H24Rik, Krtap4-1, Gm19600, Dach2, Mmp11, Cdh17, Krt31, Ube2c, Pbk, C1ql2, Gpr25, Dnaaf11, Camkv, Cyp51, Rad51, Nap1l3,
3110045C21Rik, Scgb2b27, Carlr, C030023E24Rik, D4Ertd199e, Vwa2, Cthrc1, Dmbt1, Gale, Bpifc, C87115, Timd7-ps, B3galt2, Prtn3, Msmo1, Arfgef3, 1700111N16Rik, H19, Mcm6, Cenph, GM3601, Septin5, Trav12n-2, A630035D09Rik, Kif22,
Zer1, Slitrk6, Sqle, Ckap2, Morn3, Vmn1r30, Ucp1, Zgrf1, Ccdc18, Idi1, D9Ertd241e, Dbi, Iqcf5, Cd200r3, Stil, 9530001P21Rik, Gpr179, Spink12, 4833421K07Rik, Kif20a, 9330184L24Rik, A730052K04Rik, Cdkn3, Serpinb2, Espl1,
Pabpc5, Nlrp5, Nalf1, Kcnc2, Ddx3y, Rsph4a, Ska3, Pstpip2, AU021720, Pclaf, D430041D05Rik, 4930592I03Rik, 6230426I18Rik, Hmgcr, Tnfrsf17, C80918, D1Ertd84e, Nos2, Hhipl2, Obp1a, Melk, 1700018F24Rik, Atad5, 1700097M23Rik, Cdc6,
Il1bos, Hspa1l, Adgrb3, Dkk4, Sp3os, Tm7sf2, Stk25, Tex26, 4933440M02Rik, Cep55, Prg2, C80279, Dmrt2, Cacna1s, Cdca8, Slfn3, BC037032, Nuf2, Tbx21, D8Ertd572e, Egr2, C85403, GM20021, Tnfrsf22, Mybpc2,
4930521G14Rik, 4930578G10Rik, Sycp1, Cdk5r2, C030011I16Rik, C77438, 9330121K16Rik, Prl8a1, Exo1, Ccdc73, Enox1, Cldn23, Hmgcs1, Khdc1a, Dnajc5b, Gpr88, Fzd10, Clvs2, Aurka, Vmn1r13, LOC102633530, D3Ertd229e, Neurl1b, Parpbp, Racgap1,
Spdya, Prl3c1, D4Ertd179e, Krtap13-21, Agtr1b, Serpinb7, D630033A02Rik, Cplx4, Gm19451, 2900016J10Rik, C79240, Pnoc, Zfp979, Ms4a19, Ip6k3, Ncapg2, Lockd, Fabp5, Gm9933
